Set: LJP005 HS578T 3H-neratinib-3.33
Species: Homo sapiens
Database: Enrichr library LINCS L1000 Chem Pert
Set type: genes differentially expressed after treatment with a drug or compound
Resource: https://clue.io/

Up-regulated or higher (39):
LAMP5, SCD, HERPUD1, LY6E, SLC25A1, OLFML2A, SLC27A2, CHRDL1, RGS1, MUC16, WFDC1, NMU, LUM, PRKCB, PEX11A, TPST2, PDZD2, GNA15, GPM6B, HSD17B2, DDIT4, PER3, IGHD, CHAC1, ATF3,
HMGCR, CHN1, TSC22D3, DHCR24, SRD5A1, TIMP3, RAB38, FADS1, SFTPA2, GADD45B, TKT, ST6GALNAC2, MCL1, ACKR3

Down-regulated or lower (35):
CEBPA, NFAT5, SERPINA1, ZBTB18, MMP9, G0S2, MGP, CCL20, TNC, DKK1, KRT18, CCL2, TFF3, S100P, CD24, LTF, IL32, LCN2, DYNLT1, HSPB8, PRPF4, CXCL5, VCAN, S100A12, CXCL8,
CCN2, IER3, CXCL1, EFHD1, ELANE, SVIL, CCNE2, ALOX5AP, STC1, GYG1
